# Catechol-40 mg/kg in Saline-Rat-Liver-5d

Organism: Rattus norvegicus
Source: Enrichr library DrugMatrix
Set type: genes differentially expressed in rat or human cells and tissues after a compound
Resource: https://ntp.niehs.nih.gov/drugmatrix/

Up-regulated or higher (322):
A2m, Acaa1b, Acaa2, Acadl, Acadm, Acadvl, Acat1, Acly, Acp5, Acsl4, Adora3, Adtrp, Auh, Ahcy, Akr1c14, Alad, Alb, Aldh3a2, Ang, Ankrd13c, Apcs, Apoa1, Apoa5, Apoe, Arf4,
Arl8b, As3mt, Aspg, Atad3a, Atp2b1, Atp5f1a, Atp5f1c, Atp5mc1, Atp5mf, Atp5pb, Atp5po, Atp6v0b, Atraid, Avpr1a, Babam2, Bag3, Bckdhb, Bkgd, Bola1, Bzw1, C1qbp, C5h1orf50, Ca5a, Calm2, Ccdc86,
Cdc50a, Cdh17, Cdo1, Cdv3l1, CES5, Cfap20, Chchd3, Chka, Chmp5, Chpt1, Cib2, Cisd1, Cks1b, Clec4a3, Clk4, Clpx, Cmc1, Col4a1, Comt, Cops9, Cpt1a, Cpt2, Cul3, Cxxc5, Cyp1a2,
Cyp2a2, Cyp2c11, Cyp2c6, Cyp3a18, Cyp3a23-3a1, Cyp3a9, Dcxr, Ddc, Decr1, Derl1, Dnaja2, Dnajb9, Uox, Dusp7, Dyrk2, Eef1b2, Eif2s1, Eif2s2, Eif4a1, Eif4e, Eif5, Eif5b-ps1, Ergic1, Esd, Ethe1,
F10, F5, Fabp1, Fabp7, Fads2, Fahd1, Fam111a, Fam98a, Fbp1, Fcgrt, Fetub, Fh, Ftcd, Fth1, Fyttd1, G6pc1, Gadd45a, Gamt, Gbe1, Glod5, Gnpnat1, Gpat4, Gpnmb, Grpel1, Gspt1,
Gsta2, Gstp1, Gstt3, Hacl1, Hadh, Havcr1, Hmga2, Hmgb1, Hmgn1, Hnrnpk, Hprt1, Hsd17b6, HSD3B, Hspe1, Ibsp, Icam1, Id2, Ier2, Inmt, Insig2, Irf2bpl, Isca2, Itih4, Itpa, Jagn1,
Kdelr2, Kmo, Lamtor2, Larp4b, Ldha, Ldhal1, Lipc, Lman1, LOC100125365, Ltap1, Ltn1, Luc7l2, Map2k5, Marchf6, Mat1a, Mdh2, Med23, Memo1, Mgp, Mgst1, Mrpl11, Mrpl15, Mrpl18, Mrpl30, Mrpl42,
Mrpl43, Mrpl53, Mrps30, Mrps35, Mrps7, Msl2, Mst1, Mtdh, Mtss1, Mxd4, Ndfip1, Ndufa3, Ndufa5, Ndufb11, Ndufb5, Ndufv2, Nfib, Nifk, Nipsnap1, Nme2, Nme3, Nme6, Nop58, Nr1h4, Nr1i2,
Nsun2, Ntmt1, Nudt4, Nufip1, Pabir1, Pah, Pck1, Pdcd2, Pdia5, Pemt, Pfkfb1, Pgcka1, Pkp2, Plpbp, Plrg1, Pmpca, Pnpla2, Polg2, Pon1, Pon2, Popdc2, Ppcs, Ppp2r2d, Ppp2r5e, Prdx2,
Psma5, Psmc2, Ptcd3, Ptprj, Pts, Pum3, Pxmp2, Pxmp4, Rab5if, Rbbp7, Rbis, Rbm10, Rbm39, Rbp1, Rcl1, Reln, Retreg1, Retsat, RGD1561181, RGD1563521, RGD1564906, RGD1565157, Rheb, Rida, Rnls,
Rpl10, Rpl10a, Rpl21, Rpl23, Rpl32, Rpl6, Rps10, Rps11, Rps15, Rps17, Rps19, Rps20, Rps3a, Rps6, Rps8, Rraga, Rsl1d1, Sar1b, Sds, Sec11a, Sec23b, Serpina3m, Serpind1, Slc10a1, Slc22a1,
Slc2a9, Smim14, Smim7, Snrnp25, Snrpel1, Snx5, Sod1, Son, Sparc, Spcs3, Spp2, Srm, St3gal6, Stt3b, Tars1, Tcp1, Tfam, Tgoln2, Timm10, Tmed9, Tmem14c, Tmem97, Trappc13, Tsku, Ttc1,
Txnip, Uba2, Ube2b, Ubl3, Ubr7, Ufl1, Ufsp2, Unc50, Upb1, Uqcrh, Urah, Urod, Use1, Vegfa, Vps4a, Washc3, Wbp1l, Wdr12, Yipf5, Zc3h15-ps3, Zfand6, Zfp36l1

Down-regulated or lower (278):
Abca8a, Abcb11, Abcc2, Abcc6, Abhd14b, Abtb2, Acox1, Acox2, Adh1c, Adh4, Adi1, Aif1, Akr1a1, Akr1d1, Akr7a3, Amacr, Ammecr1l, Aox1, Arap1, Arf5, Arhgap8, Arhgef19, Tat, Atp5mc2, Atp6ap2,
Azgp1, Baat, Bcl7c, Bsg, C13h1orf115, C18h18orf32, C1qa, C1qb, C1qc, C1s, C3, C4bpa, C9, Ca3, Canx, Carhsp1, Cavin3, Ccdc47, Ccl6, Cd302, Cd74, Cdh1, Cebpa, Ces1c, Cfi,
Cideb, Cisd3, Cldn3, Clk2, Clu, Coa5, Col18a1, Copa, Copb2, Copz1, Cox5a, Cp, Cpb2, Crym, Csad, Csrp1, Ctbp1, Ctdsp1, Cth, Ctsc, Ctss, Cxcl12, Cyb5a, Cycs, Cyp2c22,
Cyp2e1, Cyp7a1, Depp1, Dgat2, Dhrs1, Dhtkd1, Dio1, Dmgdh, Dnpep, Dpys, Eci3, Ei24, Epb41l5, Ephx1, Erp29, Fads1, Fam162a, Fcna, Fgb, Fkbp1a, Fmo5, G0s2, Gc, Gck, Gdf15,
Gdi2, Gjb1, Gk, Glul, Glyatl2, Gne, Gnmt, Grhpr, Gstm1, Gsta3, Gstt1, Gys2, Haao, Hao2, Hhex, Higd2a, Hmgcs1, Hmox1, Hp, Hpn, Hsd3b7, Iah1, Idi1, Igfbp3, Il6st, Inhbe,
Itih3, Jade1, Kdelr1, Pnp, Klkb1, Lamp1, Lamp2, Lamtor1, Lamtor4, Lcat, Lgals8, LOC100910973, LOC366772, LOC685548, Lrp1, Maob, Mat2b, Mgat4b, Mgmt, Mif, Mpc1, Mpp1, Mrfap1, Mrps23, Mrps5,
Msmo1, Mtarc1, Mtarc2, Nae1, Ncln, Ndufb8, Nit1, Nptxr, Nr1h3, Nr2f6, Nr3c1, Nsdhl, Numb, Oaf, Oas1k, Orm1, Osgin1, P4hb, Pbld1, Pdia3, Pdia4, Pecr, Pgap2, Pgrmc1, Phb2,
Pigu, Pklr, Plaat3, Plac8, Plbd2, Plg, Pmvk, Ppp1cc, Ppp1r3c, Prdx1, Prdx4, Prodh2, Prph, Prxl2b, Psma1, Psmb10, Psmb4, Psmb7, Psmb9, Psme1, Psme2, Ptges2, R3hdm2, Rarres2, Rdh16,
Rexo2, RGD1565889, Rmnd5a, Rnase4, Rnf114, Rpl12, Rpl39, RT1-Da, Sc5d, Sdf2l1, Sdhb, Sdhd, Selenbp1, Selenop, Selenow, Sephs2, Serpina11, Serpina3n, Serping1, Sert1, Sfr1, Shmt2, Sigmar1, Slc19a2, Slc22a18,
Slc27a2, Slc37a4, Slc38a3, Slco2b1, Slpi, Snx3, Sod2, Sorbs2, Sqor, Srd5a1, Srsf5, Stac3, Stap2, Stard10, Stat1, Stat2, Stat3, Stmp1, Sult1e1, Sult2a1, Sumo3, Tacr1, Taldo1, Thada, Timm8a1,
Tmbim6, Tmcc2, Tmed2, Tmed7, Tmem176a, Tmem205, Tmt1a, Tomm22, Tor1aip1, Tram1, Trim5, Tsc22d1, Tst, Tubb4b, Txn1, Tyrobp, Ube2l6, Ubqln1, Ugdh, Ugp2, Ugt2b15, Usp5, Vdac3, Vkorc1, Vtn,
Wfdc2, Zfyve21
